CPC006 MDST8 6H-pi 103 hydrochloride-11.1
Homo sapiens, Enrichr library LINCS L1000 Chem Pert

Set type: genes differentially expressed after treatment with a drug or compound
Resource: https://clue.io/

Up-regulated or higher (74):
- NPR2 (natriuretic peptide receptor 2)
- TAPBPL (TAP binding protein like)
- PRPF18 (pre-mRNA processing factor 18)
- CYTH3 (cytohesin 3)
- HIGD1B (HIG1 hypoxia inducible domain family member 1B)
- RAB11FIP2 (RAB11 family interacting protein 2)
- AP2S1 (adaptor related protein complex 2 subunit sigma 1)
- ZNF821 (zinc finger protein 821)
- ARNT2 (aryl hydrocarbon receptor nuclear translocator 2)
- KAZN (kazrin, periplakin interacting protein)
- BIRC2 (baculoviral IAP repeat containing 2)
- ATP2C1 (ATPase secretory pathway Ca2+ transporting 1)
- KDM4A (lysine demethylase 4A)
- ACTL7A (actin like 7A)
- FTSJ1 (FtsJ RNA 2'-O-methyltransferase 1)
- DKFZP434A062 (uncharacterized LOC26102)
- HK1 (hexokinase 1)
- ASPN (asporin)
- CTSS (cathepsin S)
- CDC14B (cell division cycle 14B)
- CEP76 (centrosomal protein 76)
- HIC2 (HIC ZBTB transcriptional repressor 2)
- CASP6 (caspase 6)
- CCDC144A (coiled-coil domain containing 144A)
- KCNK15 (potassium two pore domain channel subfamily K member 15)
- HERC6 (HECT and RLD domain containing E3 ubiquitin protein ligase family member 6)
- DNAJB4 (DnaJ heat shock protein family (Hsp40) member B4)
- FAM135A (family with sequence similarity 135 member A)
- EPN1 (epsin 1)
- ALG12 (ALG12 alpha-1,6-mannosyltransferase)
- ENPP1 (ectonucleotide pyrophosphatase/phosphodiesterase 1)
- INPP5D (inositol polyphosphate-5-phosphatase D)
- APOF (apolipoprotein F)
- HLA-DRA (major histocompatibility complex, class II, DR alpha)
- HIGD2A (HIG1 hypoxia inducible domain family member 2A)
- PLS1 (plastin 1)
- GYS1 (glycogen synthase 1)
- MLN (motilin)
- ADD1 (adducin 1)
- COQ8A (coenzyme Q8A)
- CEBPD (CCAAT enhancer binding protein delta)
- EPHB2 (EPH receptor B2)
- ATRX (ATRX chromatin remodeler)
- MAU2 (MAU2 sister chromatid cohesion factor)
- GTF2H3 (general transcription factor IIH subunit 3)
- CLCNKB (chloride voltage-gated channel Kb)
- ARHGAP26 (Rho GTPase activating protein 26)
- CAPN10 (calpain 10)
- NPY (neuropeptide Y)
- CD33 (CD33 molecule)
- CLEC4A (C-type lectin domain family 4 member A)
- ADCY3 (adenylate cyclase 3)
- BIRC5 (baculoviral IAP repeat containing 5)
- PLCE1 (phospholipase C epsilon 1)
- ATXN2L (ataxin 2 like)
- FAM234B (family with sequence similarity 234 member B)
- CAPN1 (calpain 1)
- CPD (carboxypeptidase D)
- MAPRE3 (microtubule associated protein RP/EB family member 3)
- HCCS (holocytochrome c synthase)
- LMX1B (LIM homeobox transcription factor 1 beta)
- ARID4A (AT-rich interaction domain 4A)
- ABCA6 (ATP binding cassette subfamily A member 6)
- HFE (homeostatic iron regulator)
- C5 (complement C5)
- TIMCC (TIM double twin CX3C motif chaperone)
- RSU1 (Ras suppressor protein 1)
- ARHGEF4 (Rho guanine nucleotide exchange factor 4)
- KCNC3 (potassium voltage-gated channel subfamily C member 3)
- ITGA7 (integrin subunit alpha 7)
- CLN8 (CLN8 transmembrane ER and ERGIC protein)
- BCAR3 (BCAR3 adaptor protein, NSP family member)
- SLC27A3 (solute carrier family 27 member 3)
- ELK4 (ETS transcription factor ELK4)

Down-regulated or lower (82):
- ABCE1 (ATP binding cassette subfamily E member 1)
- ACAA1 (acetyl-CoA acyltransferase 1)
- ACOX1 (acyl-CoA oxidase 1)
- ADAM17 (ADAM metallopeptidase domain 17)
- ADAM3A (ADAM metallopeptidase domain 3A (pseudogene))
- ADRB2 (adrenoceptor beta 2)
- AFF1 (ALF transcription elongation factor 1)
- ALDH6A1 (aldehyde dehydrogenase 6 family member A1)
- ALOX5AP (arachidonate 5-lipoxygenase activating protein)
- ANKRA2 (ankyrin repeat family A member 2)
- ANKRD12 (ankyrin repeat domain 12)
- APOE (apolipoprotein E)
- APOOL (apolipoprotein O like)
- ARL1 (ARF like GTPase 1)
- AURKA (aurora kinase A)
- BECN1 (beclin 1)
- BHMT2 (betaine--homocysteine S-methyltransferase 2)
- BRWD1 (bromodomain and WD repeat domain containing 1)
- BTD (biotinidase)
- C14orf93 (chromosome 14 open reading frame 93)
- CCL18 (C-C motif chemokine ligand 18)
- CCND3 (cyclin D3)
- CD81 (CD81 molecule)
- CDC6 (cell division cycle 6)
- CDK16 (cyclin dependent kinase 16)
- CDKAL1 (CDKAL1 threonylcarbamoyladenosine tRNA methylthiotransferase)
- CELSR3 (cadherin EGF LAG seven-pass G-type receptor 3)
- CENPS (centromere protein S)
- CHMP6 (charged multivesicular body protein 6)
- CILP (cartilage intermediate layer protein)
- CLSTN1 (calsyntenin 1)
- COBLL1 (cordon-bleu WH2 repeat protein like 1)
- COL11A2 (collagen type XI alpha 2 chain)
- COMT (catechol-O-methyltransferase)
- CXXC1 (CXXC finger protein 1)
- DPYD (dihydropyrimidine dehydrogenase)
- DUSP26 (dual specificity phosphatase 26)
- EED (embryonic ectoderm development)
- EID1 (EP300 interacting inhibitor of differentiation 1)
- ELAVL4 (ELAV like RNA binding protein 4)
- FASN (fatty acid synthase)
- FHL2 (four and a half LIM domains 2)
- FIRRM (FIGNL1 interacting regulator of recombination and mitosis)
- FKBP14 (FKBP prolyl isomerase 14)
- FLAD1 (flavin adenine dinucleotide synthetase 1)
- FRZB (frizzled related protein)
- GAPDH (glyceraldehyde-3-phosphate dehydrogenase)
- GMFB (glia maturation factor beta)
- GNAQ (G protein subunit alpha q)
- GPD2 (glycerol-3-phosphate dehydrogenase 2)
- GRM2 (glutamate metabotropic receptor 2)
- H4C4 (H4 clustered histone 4)
- HCG4 (HLA complex group 4)
- HOOK2 (hook microtubule tethering protein 2)
- HSPH1 (heat shock protein family H (Hsp110) member 1)
- HUS1 (HUS1 checkpoint clamp component)
- IFT81 (intraflagellar transport 81)
- IGFBP1 (insulin like growth factor binding protein 1)
- IL1R1 (interleukin 1 receptor type 1)
- INTS15 (integrator complex subunit 15)
- KEAP1 (kelch like ECH associated protein 1)
- KLHL21 (kelch like family member 21)
- MELK (maternal embryonic leucine zipper kinase)
- MRPS2 (mitochondrial ribosomal protein S2)
- NALF2 (NALCN channel auxiliary factor 2)
- NEDD4L (NEDD4 like E3 ubiquitin protein ligase)
- OPLAH (5-oxoprolinase, ATP-hydrolysing)
- PHGDH (phosphoglycerate dehydrogenase)
- SMC4 (structural maintenance of chromosomes 4)
- SNX6 (sorting nexin 6)
- SPDL1 (spindle apparatus coiled-coil protein 1)
- SSBP2 (single stranded DNA binding protein 2)
- TALDO1 (transaldolase 1)
- TANC2 (tetratricopeptide repeat, ankyrin repeat and coiled-coil containing 2)
- TIPARP (TCDD inducible poly(ADP-ribose) polymerase)
- TNIP1 (TNFAIP3 interacting protein 1)
- ZNF586 (zinc finger protein 586)
- ZNF783 (zinc finger protein 783)
- ZNF79 (zinc finger protein 79)
- ZNHIT2 (zinc finger HIT-type containing 2)
- ZNHIT3 (zinc finger HIT-type containing 3)
- ZNHIT6 (zinc finger HIT-type containing 6)
